Organism: Homo sapiens
Source: Enrichr library LINCS L1000 Chem Pert
Set type: genes differentially expressed after treatment with a drug or compound
Resource: https://clue.io/

Up-regulated or higher (135):
- NPTX2 (neuronal pentraxin 2)
- ZFP36 (ZFP36 zinc finger CCCH-type)
- PEG10 (paternally expressed 10)
- IFI6 (interferon alpha inducible protein 6)
- SPDEF (SAM pointed domain containing ETS transcription factor)
- RGCC (regulator of cell cycle)
- ARHGEF3 (Rho guanine nucleotide exchange factor 3)
- POR (cytochrome p450 oxidoreductase)
- NDRG1 (N-myc downstream regulated 1)
- PEG3 (paternally expressed 3)
- GTF2B (general transcription factor IIB)
- GPX2 (glutathione peroxidase 2)
- PTPRO (protein tyrosine phosphatase receptor type O)
- GNAI1 (G protein subunit alpha i1)
- SQSTM1 (sequestosome 1)
- CCNG2 (cyclin G2)
- CD93 (CD93 molecule)
- TPST2 (tyrosylprotein sulfotransferase 2)
- F11R (F11 receptor)
- MAN1C1 (mannosidase alpha class 1C member 1)
- STXBP2 (syntaxin binding protein 2)
- HSPA2 (heat shock protein family A (Hsp70) member 2)
- NPIPB3 (nuclear pore complex interacting protein family member B3)
- KAZN (kazrin, periplakin interacting protein)
- NEDD4L (NEDD4 like E3 ubiquitin protein ligase)
- CCDC85B (coiled-coil domain containing 85B)
- WASL (WASP like actin nucleation promoting factor)
- SAT1 (spermidine/spermine N1-acetyltransferase 1)
- SULT1A1 (sulfotransferase family 1A member 1)
- AP3D1 (adaptor related protein complex 3 subunit delta 1)
- CDC25B (cell division cycle 25B)
- SOCS2 (suppressor of cytokine signaling 2)
- BNIP3 (BCL2 interacting protein 3)
- PRKAR2B (protein kinase cAMP-dependent type II regulatory subunit beta)
- ATRX (ATRX chromatin remodeler)
- KPNA2 (karyopherin subunit alpha 2)
- CDH1 (cadherin 1)
- KDM5B (lysine demethylase 5B)
- KLHL21 (kelch like family member 21)
- TBC1D8 (TBC1 domain family member 8)
- NELL2 (neural EGFL like 2)
- SIK1 (salt inducible kinase 1)
- MAN1A1 (mannosidase alpha class 1A member 1)
- INSIG1 (insulin induced gene 1)
- WIPI1 (WD repeat domain, phosphoinositide interacting 1)
- H2BC8 (H2B clustered histone 8)
- BTG2 (BTG anti-proliferation factor 2)
- PNP (purine nucleoside phosphorylase)
- PRKCZ (protein kinase C zeta)
- BRD2 (bromodomain containing 2)
- SERPINF1 (serpin family F member 1)
- DDC (dopa decarboxylase)
- NQO1 (NAD(P)H quinone dehydrogenase 1)
- SELENOP (selenoprotein P)
- HP (haptoglobin)
- NME5 (NME/NM23 family member 5)
- CACNA2D2 (calcium voltage-gated channel auxiliary subunit alpha2delta 2)
- RRAD (RRAD, Ras related glycolysis inhibitor and calcium channel regulator)
- TOB1 (transducer of ERBB2, 1)
- OSBPL3 (oxysterol binding protein like 3)
- LCN2 (lipocalin 2)
- KLHL24 (kelch like family member 24)
- ADIRF (adipogenesis regulatory factor)
- HS2ST1 (heparan sulfate 2-O-sulfotransferase 1)
- FOSB (FosB proto-oncogene, AP-1 transcription factor subunit)
- MMD (monocyte to macrophage differentiation associated)
- STAR (steroidogenic acute regulatory protein)
- HMOX1 (heme oxygenase 1)
- SFTPC (surfactant protein C)
- KDM3A (lysine demethylase 3A)
- GATA3 (GATA binding protein 3)
- LAGE3 (L antigen family member 3)
- PLEKHB1 (pleckstrin homology domain containing B1)
- H2AC6 (H2A clustered histone 6)
- ID1 (inhibitor of DNA binding 1)
- TPPP3 (tubulin polymerization promoting protein family member 3)
- RYBP (RING1 and YY1 binding protein)
- SPA17 (sperm autoantigenic protein 17)
- NR4A3 (nuclear receptor subfamily 4 group A member 3)
- CKS2 (CDC28 protein kinase regulatory subunit 2)
- CDC42BPA (CDC42 binding protein kinase alpha)
- CXCL8 (C-X-C motif chemokine ligand 8)
- RCOR1 (REST corepressor 1)
- BLNK (B cell linker)
- ZNF331 (zinc finger protein 331)
- ATF3 (activating transcription factor 3)
- TRPS1 (transcriptional repressor GATA binding 1)
- CENPE (centromere protein E)
- ASS1 (argininosuccinate synthase 1)
- CHST1 (carbohydrate sulfotransferase 1)
- RBP1 (retinol binding protein 1)
- SERPINA3 (serpin family A member 3)
- CDKN1A (cyclin dependent kinase inhibitor 1A)
- CADM1 (cell adhesion molecule 1)
- THBD (thrombomodulin)
- VNN1 (vanin 1)
- FTH1 (ferritin heavy chain 1)
- H1-2 (H1.2 linker histone, cluster member)
- GPM6B (glycoprotein M6B)
- KRT23 (keratin 23)
- ANKRD11 (ankyrin repeat domain 11)
- KRT19 (keratin 19)
- LAMP3 (lysosome associated membrane protein 3)
- SPTSSA (serine palmitoyltransferase small subunit A)
- NR4A1 (nuclear receptor subfamily 4 group A member 1)
- ALDOA (aldolase, fructose-bisphosphate A)
- ASRGL1 (asparaginase and isoaspartyl peptidase 1)
- CCDC92 (coiled-coil domain containing 92)
- H2BC5 (H2B clustered histone 5)
- KIF2C (kinesin family member 2C)
- FAM50A (family with sequence similarity 50 member A)
- NR4A2 (nuclear receptor subfamily 4 group A member 2)
- PIK3R3 (phosphoinositide-3-kinase regulatory subunit 3)
- ISYNA1 (inositol-3-phosphate synthase 1)
- H2BC12L (H2B clustered histone 12 like)
- FGFR2 (fibroblast growth factor receptor 2)
- MXD4 (MAX dimerization protein 4)
- MLF1 (myeloid leukemia factor 1)
- GSE1 (Gse1 coiled-coil protein)
- STAP2 (signal transducing adaptor family member 2)
- PPP1R13B (protein phosphatase 1 regulatory subunit 13B)
- H2BC21 (H2B clustered histone 21)
- EPHX1 (epoxide hydrolase 1)
- MTSS1 (MTSS I-BAR domain containing 1)
- IP6K2 (inositol hexakisphosphate kinase 2)
- NEU1 (neuraminidase 1)
- H3C10 (H3 clustered histone 10)
- DMBT1 (deleted in malignant brain tumors 1)
- H2BC12 (H2B clustered histone 12)
- FGFR3 (fibroblast growth factor receptor 3)
- TFRC (transferrin receptor)
- PAPSS2 (3'-phosphoadenosine 5'-phosphosulfate synthase 2)
- SPINT2 (serine peptidase inhibitor, Kunitz type 2)
- SLC6A8 (solute carrier family 6 member 8)
- CLCA1 (chloride channel accessory 1)

Down-regulated or lower (122):
- PACSIN3 (protein kinase C and casein kinase substrate in neurons 3)
- MCM2 (minichromosome maintenance complex component 2)
- BASP1 (brain abundant membrane attached signal protein 1)
- CDC25A (cell division cycle 25A)
- TSPAN8 (tetraspanin 8)
- SPP1 (secreted phosphoprotein 1)
- LPAR1 (lysophosphatidic acid receptor 1)
- PSMB9 (proteasome 20S subunit beta 9)
- PAN2 (poly(A) specific ribonuclease subunit PAN2)
- GBP1 (guanylate binding protein 1)
- POSTN (periostin)
- ZNF22 (zinc finger protein 22)
- RPS11 (ribosomal protein S11)
- PCLAF (PCNA clamp associated factor)
- CDC6 (cell division cycle 6)
- GSTM1 (glutathione S-transferase mu 1)
- CXCL9 (C-X-C motif chemokine ligand 9)
- EIF4EBP1 (eukaryotic translation initiation factor 4E binding protein 1)
- RAD51 (RAD51 recombinase)
- TLCD3A (TLC domain containing 3A)
- LGALS3BP (galectin 3 binding protein)
- RFC4 (replication factor C subunit 4)
- MCM10 (minichromosome maintenance 10 replication initiation factor)
- PRSS23 (serine protease 23)
- CDH2 (cadherin 2)
- ACTG2 (actin gamma 2, smooth muscle)
- PNMA2 (PNMA family member 2)
- RNF167 (ring finger protein 167)
- PLSCR3 (phospholipid scramblase 3)
- SORBS3 (sorbin and SH3 domain containing 3)
- PRIM1 (DNA primase subunit 1)
- CPS1 (carbamoyl-phosphate synthase 1)
- ACP2 (acid phosphatase 2, lysosomal)
- NNT (nicotinamide nucleotide transhydrogenase)
- DEK (DEK proto-oncogene)
- SGPL1 (sphingosine-1-phosphate lyase 1)
- AXL (AXL receptor tyrosine kinase)
- IGFBP3 (insulin like growth factor binding protein 3)
- TARP (TCR gamma alternate reading frame protein)
- AMIGO2 (adhesion molecule with Ig like domain 2)
- TGFB1I1 (transforming growth factor beta 1 induced transcript 1)
- PFAS (phosphoribosylformylglycinamidine synthase)
- ACTA2 (actin alpha 2, smooth muscle)
- MRPL15 (mitochondrial ribosomal protein L15)
- SULF1 (sulfatase 1)
- SPRY2 (sprouty RTK signaling antagonist 2)
- MAP7 (microtubule associated protein 7)
- PAFAH1B3 (platelet activating factor acetylhydrolase 1b catalytic subunit 3)
- CNN1 (calponin 1)
- PARP2 (poly(ADP-ribose) polymerase 2)
- PYCR1 (pyrroline-5-carboxylate reductase 1)
- TRIP6 (thyroid hormone receptor interactor 6)
- NMI (N-myc and STAT interactor)
- MICAL2 (microtubule associated monooxygenase, calponin and LIM domain containing 2)
- PSCA (prostate stem cell antigen)
- ZEB1 (zinc finger E-box binding homeobox 1)
- CBR3 (carbonyl reductase 3)
- GINS1 (GINS complex subunit 1)
- INHBA (inhibin subunit beta A)
- EIF5A (eukaryotic translation initiation factor 5A)
- SPARC (secreted protein acidic and cysteine rich)
- MYOF (myoferlin)
- TNC (tenascin C)
- DPYSL3 (dihydropyrimidinase like 3)
- RAI14 (retinoic acid induced 14)
- KCNN4 (potassium calcium-activated channel subfamily N member 4)
- FKBP11 (FKBP prolyl isomerase 11)
- SPOCK1 (SPARC (osteonectin), cwcv and kazal like domains proteoglycan 1)
- KRT7 (keratin 7)
- GSTM2 (glutathione S-transferase mu 2)
- JADE2 (jade family PHD finger 2)
- IRS2 (insulin receptor substrate 2)
- ZDHHC6 (zDHHC palmitoyltransferase 6)
- SOX11 (SRY-box transcription factor 11)
- BHLHE41 (basic helix-loop-helix family member e41)
- AQP3 (aquaporin 3 (Gill blood group))
- CDC45 (cell division cycle 45)
- TNS1 (tensin 1)
- RRS1 (regulator of ribosome synthesis 1)
- S100A2 (S100 calcium binding protein A2)
- NIBAN1 (niban apoptosis regulator 1)
- SNAP25 (synaptosome associated protein 25)
- DMD (dystrophin)
- MTHFD1 (methylenetetrahydrofolate dehydrogenase, cyclohydrolase and formyltetrahydrofolate synthetase 1)
- TSPAN4 (tetraspanin 4)
- PDLIM2 (PDZ and LIM domain 2)
- USP1 (ubiquitin specific peptidase 1)
- ERAP2 (endoplasmic reticulum aminopeptidase 2)
- TSR1 (TSR1 ribosome maturation factor)
- IRS1 (insulin receptor substrate 1)
- SFN (stratifin)
- TPM1 (tropomyosin 1)
- TM4SF1 (transmembrane 4 L six family member 1)
- GBP2 (guanylate binding protein 2)
- SERPINB5 (serpin family B member 5)
- EFS (embryonal Fyn-associated substrate)
- BST2 (bone marrow stromal cell antigen 2)
- TMEM47 (transmembrane protein 47)
- POLE2 (DNA polymerase epsilon 2, accessory subunit)
- PSMB8 (proteasome 20S subunit beta 8)
- MCM6 (minichromosome maintenance complex component 6)
- ABLIM1 (actin binding LIM protein 1)
- ALDH3A1 (aldehyde dehydrogenase 3 family member A1)
- SPRR1A (small proline rich protein 1A)
- LRIG1 (leucine rich repeats and immunoglobulin like domains 1)
- SORBS2 (sorbin and SH3 domain containing 2)
- EGFR (epidermal growth factor receptor)
- KRT17 (keratin 17)
- RFC2 (replication factor C subunit 2)
- RFTN1 (raftlin, lipid raft linker 1)
- DUT (deoxyuridine triphosphatase)
- FOSL1 (FOS like 1, AP-1 transcription factor subunit)
- GREM1 (gremlin 1, DAN family BMP antagonist)
- NME4 (NME/NM23 nucleoside diphosphate kinase 4)
- IFRD2 (interferon related developmental regulator 2)
- TAGLN (transgelin)
- CXCL14 (C-X-C motif chemokine ligand 14)
- RRM1 (ribonucleotide reductase catalytic subunit M1)
- MCM3 (minichromosome maintenance complex component 3)
- HOPX (HOP homeobox)
- WNT5A (Wnt family member 5A)
- MCM5 (minichromosome maintenance complex component 5)

Gene list: LJP006 HS578T 24H-BI-2536-3.33
